Organism: Homo sapiens
Source: Harmonizome dataset Tahoe Therapeutics Tahoe 100M Perturbation Atlas
Set type: drug perturbation
Association: gene-drug perturbation associations by differential expression of gene following drug perturbation
Measurement: gene expression by RNA-seq

Increased expression (27):
APP, ZFAND3, LPP, SMAD2, MED13, ESYT2, RAB6A, TRIO, EFNA5, PICALM, CD55, ASPH, PKM, ATXN1, RPS6, SLC2A3, RTN4, AGAP1, FNDC3B, PDE4D, EPS8, PARD3, GSE1, DSCAM, NDRG1,
TXNRD1, ERO1A

Decreased expression (35):
FN1 TPT1 HSP90AA1 VIM HMGA2 AKAP12 FTL RPS16 CXCL8 EGFR RPS19 NPAS2 EXT1 CADM2 GAPDH ZNF292 PABPC1 TMSB10 HSP90B1 GOLGA4 RPS12 GPC6 HSP90AB1 ITGB1 HSPA5
RPL31 NAP1L1 PRKCA IMMP2L IGFBP5 PTMA ZMYND8 PGK1 PALM2AKAP2 LDHA

Gene set: Dapagliflozin ((2S)-1,2-propanediol, hydrate)_NCI-H596
Dapagliflozin ((2S)-1,2-propanediol, hydrate) perturbation in NCI-H596 cell line (Tahoe Therapeutics)
